Gene set: Genistein-375 mg/kg in Corn Oil-Rat-Liver-3d
Species: Rattus norvegicus
Database: Enrichr library DrugMatrix
Set type: genes differentially expressed in rat or human cells and tissues after a compound
Resource: https://ntp.niehs.nih.gov/drugmatrix/

Up-regulated or higher (320):
Mst1, Nrbp2, Copb2, Slc22a7, Srsf11, Fmo5, Hprt1, Rbm25l1, Orm1, Pgcka1, Pebp1, Crym, Gbe1, Akr7a3, Adss2, Mrpl41, Nek7, Snrpel1, Hspa8, Hsbp1, Nudt4, Slco2b1, Tram1, Vps25, Yrdc,
Rab29, Uox, Fth1, Nit1, Aifm1, Clpx, Avpr1a, Nop58, Rps8, Fam98a, Cdc42, Nnt, Sephs2, Gars1, Guk1, Fabp7, Prdx4, Auh, Eif4ebp1, C9, Sod1, Kynu, Psmb3, Cox14, Tmbim6,
Rps5, Pemt, Acp2, Cdkn1a, Cavin3, Eif4a1, Pnrc2, LOC685548, Cops9, Egfr, Ltap1, Vps29, Rpl21, Mrnip, Herpud1, Cyp2a2, Eif2s2, Pttg1ip, Slc66a2, Nme1, Cxcl1, Rps17, Kdelr2, Mrpl53, Gc,
Tmem205, Sult1e1, Ube2b, Aadac, Gdi2, Cdo1, Ilk, Plau, Cr1l, Cyp17a1, Ppp2r1b, Stradb, Ndufa10l1, Clk4, Akr1c14, Pdcd2, Acad8, Polr2g, Acat1, Itih3, Cyp1a2, Cyp2c6, Pcp4l1, Ppcs, Agxt2,
Bzw1, Micos10, Isyna1, Tm9sf2, Mtch2, As3mt, Eef1b2, Mtss1, Mterf4, Rps10, Myd88, Tprg1l, Ncl-ps1, Txn1, Acsl4, Dynll1, Naxe, Rps6, Fcgrt, Dio1, Mgst1, Pkdcc, Tbca, Ca3, Dnajc15,
Dpyd, LOC120101643, Mfsd2a, Apcs, Slc27a2, Cmpk1, Slc40a1, Gstt3, Akr1d1, Hacd2, Srm, Bsg, Smim14, Xirp1, Ldhal1, Rcl1, Mgmt, Csde1, Cyp3a18, Ugp2, Mrps24, Gck, Tnfrsf9, Washc3, Retsat,
Ctsl, Nudt21, Serpina3n, Bckdhb, Ndufb5, Pgam1, Timm23, C1galt1c1, Tmem50a, Il6r, Pon1, Otc, Cyb5a, Emc3, Nupr1, Sult1b1, Nedd8, Rapgef4, Nr0b2, Cars1, Arf5, Rab5if, Slc37a4, Adtrp, Cd302,
Lyve1, Dusp11, C18h18orf32, HSD3B, Gabarap, Abcb11, Sdcbp, Cmc1, Nudt7, Ndufa3, Serping1, Psma6, Vdac3, Akr1a1, Dpys, Srek1ip1, Ppp1cc, Atp5po, Pfkfb1, Ipo7, Fmo3, Yars1, Pnpla2, Tubb4b, Psmc1,
Use1, Decr1, Creg1, Fkbp11, Xylb, Mrps12, Rpl6, Hadh, Cfap20, Rbm8a, Klf9, Ivns1abp, Sds, Mif, Spp2, Dhrs1, Enc1, Tob2, Jagn1, F5, Ugdh, Pkp2, Calm2, Acadl, Polg2,
Pdia3, Havcr1, Canx, C1qbp, Park7, Gsta3, Psmb7, Stap2, Rps20, Gk, Asgr1, Dus1l, Mat1a, Pxmp4, Psmb2, SULT1C1, RGD1563521, Cdc50a, Arl8b, Ppp1r3c, Cyp2c22, Dram2, Bri3, Ndufb11, Acadvl,
Mrps30, Tsku, Cdk1, Chmp5, Tsc22d3, Eif3h, Gnpnat1, Mtarc2, Pacc1, Osbpl9, Enpep, Acox2, Cpt1a, Ube2f, Abhd8, Unc50, Stat3, Nme2, Ap2m1, Cisd1, Psma4, St3gal6, Arl1, Snx3, Pdlim1,
Cox19, Retreg1, Acads, Dctpp1, Sub1, Gnmt, Ciapin1, Bet1, Cuta, Tuba1b, Clk3, Sdc2, Asgr2, Vmp1, Sod2, Sult2a1, C8b, Mdh2, Fahd2a, Sec11a, Nr1i2, Tmem147, Golga7, Rbis, Selenof,
Fbxo9, Atp5pb, Fkbp1a, Zfp354a, Pigu, Rpl18, Tat, Rheb, Rps3a, Ugt2b15, Acaa1b, Gchfr, Eif2s1, Glyatl2, Echdc2, Cib1, Rab11a, Zfp189, Ppa1, Sar1b

Down-regulated or lower (280):
Abcc2 Abcc6 Abi1 Acaa2 Acadm Acly Acsl1 Acss2 Acta2 Adh1c Adipor2 Adora3 Adra2b Agpat2 Ahcy Akap4 Alas2 Alb Aldh3a2 Amacr Anapc11 Ang Anpep Aox1 Apoa2
Apoa5 Apoc1 Apoe Asic3 Atf3 Atp5f1a Atp5f1c Atp5mc1 Atp5mc3 Azgp1 Baat Bkgd Btg2 C1qa C1qc C1s C2 C3 C4bpa C4bpb C5l1 Capn15 Cbs Ccl6 Cd63
Cd74 Cdh17 Cdv3l1 Cebpa CES5 Chst10 Clta Cmbl Comt Cope Copz1 Cox5a Cox7b Cp Cpb2 Csad Csrp1 Cth Ctsf Cxcl12 Cxxc5 Cyp2e1 Cyp4f6 Cyp51 Dab2ip
Dapk1 Ddc Dgat2 Dhtkd1 Dmgdh Dnajc3 Dnpep Ebp Eci3 Ehhadh Eif5 Ephx1 Esd Etfb Fabp1 Fads1 Fads2 Fasn Fbp1 Fcna Fdft1 Fetub Fgb Fos Foxa2
Ftcd Fzd5 G0s2 G6pc1 Gadd45a Gamt Gckr Gdf15 Ghdc Glod5 Glul Grhpr Gsta2 Gstm1 Gucy1b2 Hal Hao2 Helz2 Hhex Hmga2 Hnrnpm Hoga1 Hp Hrg Hsd17b12
Hsd17b2 Hsd17b6 Hspa5 Hspb3 Hspe1 Ibsp Icam1 Id2 Id3 Ier2 Inhbe Insig2 Ip6k1 Itih4 Katnbl1 Kcna2 Pnp Kmt2b Lage3 Lcat Ldha Lman1 LOC100125365 Mag Map2k5
Mgat4b Mpc1 Mpnd Mrpl16 Mrps16 Mrps5 Msmo1 Msrb1 Mvd Mvk Napa Ndufaf8 Ndufs6 Nfe2l2 Nipsnap3a Nlgn2 Npm1 Nptxr Nr1h3 Nrep Oaf Os9 Osgin1 P4hb Pabir1
Pccb Pdia4 Pecr Peli1 Perp Pgap6 Pgk1 Pgrmc1 Phb2 Phlda3 Pigr Pklr Plbd2 Plg Plk2 Pmvk Pnrc1 Popdc2 Prdx1 Prodh2 Prph Psmb4 Psmd2 Pth2r Pts
Pxmp2 Pyroxd2 Rad23b Rai14 Rarres2 Rbp1 RGD1561181 RGD1565157 Rida Rnase4 Rnaset2 Rpl10 Rpl12 Rpl32 Rps11 Rps15 Rps19 Rpsa Rrp7a RT1-Da Samm50 Sc5d Scp2 Sdhd Selenbp1
Selenop Septin9 Serf2 Serp1 Serpina11 Serpina3c Serpina3m Serpind1 Serpini2 Sert1 Slc19a2 Slc22a18 Slc25a25 Slc25a30 Slc2a2 Slc6a13 Slc7a9 Slpi Smad5 Smpd1 Snw1 Sparc Spon2 Srd5a1 Srsf5
Stac3 Sumo3 Tagln2 Tars1 Tcp1 Tent2 Tfrc Timm8a1 Tln2 Tmed7 Tmed9 Tmem14c Tmub1 Trir Tsc22d1 Tst Ttn Tyrobp Upb1 Uqcrc2 Urah Vdac2 Vegfa Vkorc1 Vps51
Vtn Wbp1l Wfdc2 Yipf1 Zfp36l1
